Organism: Homo sapiens
Source: Harmonizome dataset NIBR DRUG-seq U2OS MoA Box Gene Expression Profiles
Set type: drug perturbation
Association: gene-drug perturbation associations by differential expression of gene following drug perturbation
Measurement: gene expression by RNA-seq

Increased expression (201):
CDPF1 TIMP1 RRP9 TGFB1I1 CST3 CD59 RPL27A UPP1 RPS16 TGM2 PDLIM4 PFN1 UCK2 PHLDA3 SNU13 CCL4L2 GSTP1 NME1 KRTAP2-3 ZNF593 APRT ATP6V0B MT1E FAU EIF3G
C19orf33 NDUFAF8 TMSB10 RPS18 CCND2 TAGLN RSL1D1 MT2A ITM2C EXOSC4 IMP4 PRELID1 POLR2F PLEC CCL3 RPP21 ATAD3B POLR3H PES1 GDF15 CIAO2B EXOC3L4 PSMD2 TPM2 SSR3
MRPS25 FRMD6 CCL4 RPL31 RPLP2 RUVBL2 TIMM13 ZNF274 LMNA ARC RPL28 PRMT1 RPL41 GADD45GIP1 HMGA1 FDXR RPS21 SYTL3 RPL19 COTL1 RPL38 ZNHIT2 MYL12B ADRM1 RBM14-RBM4
WDR74 CXCL8 TCEAL7 VGF CD63 TIMM8B CCDC85B CSNK1E PLRG1 WDR46 AURKAIP1 RPS15 KRT18 CLIC1 EIF3I BAK1 RACK1 SH2D5 NOP56 HRNR RRAD IRGM MRPS34 UBA52 EEF1AKMT4
RPL39 DCDC2C SNRPD2 GSTO1 TRAF1 BAX BCL2L1 EHD1 VAPA IL32 EFHD2 SPHK1 RANBP1 PHLDA2 RPLP1 NME1-NME2 SDC4 LTBR UBE4B CSF2 MRTO4 RPS27L EXTL3 PFDN2 CCN2
EBNA1BP2 TNIP1 PLK3 SPRR2D EIF3H RPL12 MMP3 POLR2L ELOB NDUFB9 TEAD4 RRP12 NHP2 RPS12 CCL20 TIMM50 EIF3K HLF RHOC GNG5 HSPA8 RNF114 DCTPP1 TOMM40 LRRC59
TRMT112 NOP16 SLAMF9 CAPN2 CABP1 RPSA STOML2 ATP5F1E MRPS17 IPO4 SLC25A21 TRIB3 ARFGAP1 IL18 BOP1 HMOX2 RPS19BP1 XAGE1A HSP90AB1 RPL26 SMAGP EPHA2 ELOA EIF3M GUSB
TMEM147 VSTM1 PSMB2 NNMT ZNF410 SESN2 MAP2K3 LINC02762 KISS1 TNFRSF9 RPL22 RPS11 HLA-B PPWD1 RPL35A CTPS1 NDUFV3 SCYL1 IMPDH1 POLR1D FARSA RBM38 AMPD2 EIF4EBP1 ROBO4
CDC20

Decreased expression (301):
DHRS2 CLPTM1L STMN1 HSPB1 UBE2C EDN2 RRM2 SMIM29 CDCA3 GABARAP MAGED1 BMP4 CPA4 TUBB TK1 JPT1 MXD3 SSC4D TPM1 TACC3 CARHSP1 HDAC5 CXCL14 MCM5 SDC3
TMSB4X GPRC5A GADD45B EEF1A2 PPM1G DNAJC1 HSD17B4 TOP2A GSTM4 WNT11 CLIC3 MCM6 PLK1 AHNAK2 CALM2 ACKR3 ALDH3B1 AURKB SUN2 CDKN2C LONP1 CENPM CSDC2 FOLR2 PCLAF
PALM TUBB4B COL1A1 SCX PDXK HBP1 TNNI3 TNNT1 CCDC167 SLC25A1 PPDPF CALM3 LAMA5 MFAP2 RNF5 C1orf198 FIS1 RAB26 MAB21L4 SYNPO CKAP5 MARCKSL1 BIRC5 RNF187 PIF1
LOXL4 NRM TMEM37 NDUFS2 FSTL1 GAS6 PDLIM1 HNRNPD NCAPD3 SLC12A7 KIF18B HDGFL2 KPNA2 HAUS4 GINS2 TIMELESS CKS1B MDK PSRC1 RAB11FIP4 SMCO4 CLU APOBEC3B PCBP2 JADE1
HAPLN1 TCF19 MCM7 FZD2 PLCD1 TMEM143 RNF138 DYSF PDZD2 UCP2 PRR11 HNRNPDL CCDC24 TCP11L1 SAMD11 GPC1 VKORC1 SCD CDC25C CDC42EP3 PMF1-BGLAP MAGED4B FLOT2 E2F1 HR
ANXA2 PPP4C MED12 MAF1 AP1M2 WNT6 FADS2 SSH3 KIF2C ROGDI CBX2 ZNF467 RXRB VPS72 KIFC1 AMPH KLC4 CYB5A GTF2IRD1 ERFE ERG28 FXYD6-FXYD2 TNNT2 MYBL2 GSTZ1
LRRN1 CIRBP BEX3 TMEM8B APEX2 SERPING1 PINK1 DYNC1H1 CAMK1D NOP53 TUBB2B PHGDH SMC4 HDLBP IMPA2 UNK CRABP2 ABLIM1 NT5DC2 ATN1 PTMS SLC22A17 JUND HJURP ANXA8L1
ALDH16A1 CFH RAB15 SEPTIN3 SOCS1 FDFT1 TMEM98 RAB43 MCM3 LDLRAD4 GALNT17 ARHGEF39 DNAJB2 ACTN4 CLIP3 RARRES2 TIPE1 TROAP MOV10 ESPL1 MRTFB GSDMD UBL4A C19orf81 CKAP2L
CDC25B ABHD4 ZNF821 RBP1 SH3BGRL SPSB3 FEN1 NOTCH3 TRIR INPP5J TLE5 STEAP3 BCL7C KCNH2 CTSL UBTF KRT14 CDK11A PAQR4 KRT10 DSN1 CUX1 CCNF GSDME ZMYM3
SERPINH1 NPLOC4 MKI67 BOK ARID1A PKMYT1 BRK1 CENPF C1QL1 MXRA8 SLC29A4 CDCA8 HDAC6 LRIG1 OGDHL STARD8 KRT80 CNPY4 MAP3K20 KIF1B NES PLCXD1 SKA2 PLPP1 CLDN4
RING1 BMP5 CTDSPL CAMK1 HOMER3 STRN4 UBE2I GPX3 CRIP2 TNS3 KLHDC3 GRK6 NFIB KIF4A TUBA1C TP53I11 DCXR OGG1 GLIPR2 SERINC1 PHETA2 DHCR7 UGP2 PAF1 DBN1
KIF22 NCAPD2 PAFAH1B3 PIANP JTB EID2B SOX4 CKAP4 PDLIM7 PIMREG NECAB3 JPH3 SNRNP70 GMPPA TMEM106C TYK2 TRIOBP CACFD1 CNN1 CDCA4 NONO WBP1 ASF1B FLOT1 CDK16
ZDHHC12

Gene set: AB-80-CK34_1uM
Dose=1uM, 1H-Pyrrole-2,5-dione, 3,4-bis(1-methyl-1H-indol-3-yl)-, Protein Kinase C (PKC) Inhibitors;CDK2/Cyclin E Inhibitors;CDK4/Cyclin D1 Inhibitors targeting CCND1, CCNE1, CDK2, CDK4 (Novartis, 5327655)
Link: https://pubchem.ncbi.nlm.nih.gov/compound/5327655
